RP9
Homo sapiens, Harmonizome dataset LINCS L1000 CMAP CRISPR Knockout Consensus Signatures

retinitis pigmentosa 9 (autosomal dominant). The protein encoded by this gene can be bound and phosphorylated by the protooncogene PIM1 product, a serine/threonine protein kinase . This protein localizes in nuclear speckles containing the splicing factors, and has a role in pre-mRNA splicing. CBF1-interacting protein (CIR), a corepressor of CBF1, can also bind to this protein and effects alternative splicing. Mutations in this gene result in autosomal dominant retinitis pigmentosa-9. This gene has a pseudogene (GeneID: 441212), which is located in tandem array approximately 166 kb distal to this gene. [provided by RefSeq, Sep 2009] (NCBI Entrez Gene Database, 6100)

Link: https://ncbi.nlm.nih.gov/gene/6100
Set type: gene perturbation
Association: gene-gene associations by differential expression of gene A following perturbation of gene B
Measurement: gene expression by L1000 assay

Increased expression (249):
GNAS, IFIT1, GAPDH, IFI27, ISG15, MX1, LGALS3BP, HERC5, OAS1, NIBAN1, S100P, DLK1, TENT5A, AQP3, ATF3, OAS3, PHLDA1, HERC6, DES, SVIL, MX2, GCH1, DHRS2, KRT13, COL15A1,
FGF13, OAS2, IFIT3, TNNC1, IFI44, DKK1, RELB, GEM, ECM1, ACTG2, TSPAN13, IFI44L, IFI6, NR4A1, MB, ASPN, MYH11, KYNU, GPC3, TCIM, RSAD2, ROBO1, PLCB1, GLOD4, EGR2,
CADM1, A2M, OASL, GRIA2, ACTA1, IFIH1, PKP1, XIC, FXYD3, CLCA2, SFRP1, PDE4B, FABP4, ATP6V1G1, SIK1, COCH, CXCL10, CDH3, SPRR3, ELF5, NR4A2, JMJD6, S100A11, LYPD3, SLC19A2,
MYH10, CNN1, KRT14, THBS2, STC1, SYNM, ID4, MGP, ADM, MYBPC1, NELL2, RIGI, CEBPB, FRZB, PACSIN3, ETS2, HSPB8, IFIT5, DDX60, CX3CL1, MAGEA3, PDZRN3, ARHGEF3, KRT5, XAF1,
CRISP3, KRT15, PEG3, DSG3, IL32, IGF1, EDNRA, CHAC1, KLHL41, IKBKE, FILIP1L, IFITM1, TNNC2, SERPINA1, LAGE3, PLBD1, PBX1, LUM, CHEK2, ACTA2, CASQ2, PDLIM3, COL14A1, USP7, MYOZ2,
ENPEP, CEACAM1, STAT1, TFAP2C, CASP10, HOMER1, SPARCL1, MYLK, H3-3B, KRT17, FEZ1, ENTPD1, USP18, MAGEA12, ATP2A2, ATP6AP1, OBSL1, XBP1, CYP2J2, TBX3, COPA, KLF4, MIR22HG, MEIS1, STK10,
ITM2A, HACD1, BTBD3, TIMP3, TCN1, RNFT1, BEX4, EHBP1, UGT2B28, RRAGD, IL2RG, SOX11, PDLIM5, PDE8B, NCSTN, TNFAIP3, CRELD2, MPZL2, MYL1, KLF2, S100A10, CXCL12, SMPX, USP11, KANK1,
HSPA1A, SYNGR3, RTN2, NR1D2, MSL1, DYNLL1, MOXD1, TNFSF10, CDKN1A, L1CAM, SLC7A5, CFB, NAGK, MAFF, CCL15, OSR2, RBMS1, ELL2, SRPX, DDX21, APOB, NDFIP1, SNAI2, CALML5, OCRL,
THBS4, CPE, FOSL2, PARP12, RALB, IRS1, LMCD1, REV3L, MAP4K4, NID1, TP63, TRIM14, MSRB2, SPATS2L, HSP90AB1, MMP11, EFNA1, MFAP4, TNNI2, TACSTD2, LDB3, EGFL6, IL1R1, SV2A, PLSCR1,
GYS1, FAM8A1, LY6D, SP110, ANKRD17, TARP, CTSK, CES1, ARID4A, LRRN3, RGS5, CTSS, MAGED2, BCAS3, EHD3, ELF1, ITGA6, OSBPL2, DDR2, MYH2, UQCR10, LAMC2, ABCA5, MSX1

Decreased expression (250):
TIMM22, AKR7A2, PUF60, AKR7A3, SNCA, PRKAR2B, PLAAT3, SLC3A1, CA2, MYB, FXYD2, SLC35F2, IPO13, EPHB2, SLC4A4, UCHL1, ZBTB18, RNASE1, SPINT2, EIF1AY, CTSZ, GALNT10, HSPA8, NVL, AOC1,
TMT1A, GPX1, CTBP2, DAB2, PLEKHF2, TFF3, DSE, CIAO3, NMU, SERPINB9, NRGN, DEGS1, CHI3L1, MTCL1, LYRM4, FADS3, ANPEP, SNX11, SRGN, TTC39A, TRIM8, FSTL1, IMPA2, CDC42, ABCC3,
EZR, ABCC4, SMYD3, BPGM, GAS6, EAF2, SIRT3, RCBTB2, LGR4, SCRIB, PAPSS2, TST, LYN, LGALS4, PTK2, DNALI1, BAD, COL4A3, BLNK, PGGHG, FTH1, CTSD, PLOD2, TBL1XR1, EML3,
STK17A, TMPRSS4, JAG2, PCK1, ALDH2, KCTD12, SMAD6, TGFBI, AKR1C3, ASRGL1, ENG, VAV3, GSPT2, CDHR1, SPON1, PCCA, FBXL14, ADAM9, HNMT, DDAH1, TNFRSF14, DDX3Y, BBOX1, FAM149A, BOP1,
PKP2, CYB5A, SCNN1A, SPA17, PHLDA2, NUSAP1, SYBU, SPAG16, CDKN2C, SLC1A3, TMEM176B, ARHGAP29, ASCL1, SLC15A2, PAX5, POLR2L, SULT1C2, TSPAN12, PTPRO, GNG11, GPR88, FCER2, CRLF1, KHDRBS3, SDHAF3,
NNMT, MMP1, CLEC4A, DPYSL2, KBTBD11, RIDA, EPHX2, IL17RB, CD81, NDP, NAT1, ADIRF, EEF1D, RFNG, ASPH, MDFIC, DACT1, PTEN, PTP4A2, BTG1, ARHGAP22, ZNF277, RAB11FIP1, PPP1R1A, TBC1D31,
CASP2, NINJ2, PITX3, REPIN1, AHDC1, PAEP, CD2AP, P3H2, SEL1L3, HELLS, MRPS2, CDKN2A, LIMCH1, SPINK1, ECHDC3, CAMK1D, CPM, HPN, ZNF544, ACSM3, HSD11B1, LORICRIN, CCZ1B, PPM1A, RACGAP1,
LMNB1, PPP1R16B, TOB1, AHCY, WSB1, ZNF468, HS3ST1, AXL, PNMA1, CCL13, SPP1, VPS51, BTF3P11, KRT2, MARCHF2, CDK14, SLCO4C1, MBD1, LOXL1, CLEC11A, NPR3, GBE1, PLAAT4, LAMB1, ARHGEF10,
YBX3, PDCD10, GJA1, CRIM1, NUP210, SAC3D1, HOXB6, PGLS, MRPL11, RTN3, RRAS2, MYBL1, FAM171A1, CIT, VTI1B, TNFAIP8, ADA, DPP4, GNA11, TRIP6, PF4, ANTKMT, THY1, PPBP, DHFR,
LRP8, SCGB1D2, VEGFB, POLR2J2, GNG12, SLC4A2, COTL1, CX3CR1, SPON2, LEFTY1, FAM13A, CLCN7, TRAPPC6A, RECQL, EFEMP1, CCL17, POLR2J4, TOM1L1, MRPL49, TOR4A, CST6, KLF13, USH1C, SIGIRR, BCAT2
